Organism: Homo sapiens
Source: Harmonizome dataset CM4AI KOLF21J CRISPRi Gene Perturbation Atlas
Set type: gene perturbation
Association: gene-gene perturbation associations by differential expression of gene A following perturbation of gene B
Measurement: gene expression by RNA-seq

Increased expression (338):
TMIE, NAPSA, BTN3A3, NR1H4, SLC6A1, SLC6A3, ZNF503, PROKR1, OR52A5, CELF3, MUC6, ZFP57, TSGA13, CD163, PDIA2, OR2A42, PDE6C, STKLD1, RHOXF2, ELAVL3, ERAS, TAS2R31, TBX22, RAET1G, USH1G,
SLC22A11, GJA9, XPNPEP2, HLF, HMGCLL1, SLC6A18, ENPP7, ENPP6, GLUD2, OSGIN1, HCRTR2, FBLN7, PTGFR, CXCL2, HAS1, SFTPB, DRP2, KIAA2012, CHL1, MAGED4, RFX6, EIF1AD, RNF133, VCX, CSNK2A3,
RSPO1, SPATA31G1, NCF1, PCDHGB3, CCNB3, NRAP, PDZD9, SLC25A41, SH2D6, DUSP10, MTTP, DSG3, CACNA1F, EPHX4, GFAP, GDNF, LRG1, FAM181B, SPMIP10, SPACA9, MATCAP2, SMIM38, GGTA1, ALPG, ANGPTL8,
H3-5, BTBD3, PTH1R, TRPC7, SPRR2F, FMO1, LMNTD2, TMPRSS3, IGSF23, MINAR2, AJM1, CIMIP2A, SPATA31H1, TEX53, SPEGNB, FAM240A, ZNF593OS, MINDY4B, EZHIP, PEAK3, GLYATL1B, CLEC20A, H2BW1, CATSPERZ, MPIG6B,
DIPK1C, WDR64, OR1C1, HSPB6, MIA, SLC45A2, AWAT1, NHLRC4, IL5, C1orf162, CYP3A4, NR1I3, CBLN3, C3orf80, VSX2, NXPE2, PPP1R42, LGALS7B, SH3TC2, SLC9A2, OR51M1, TBX10, MLANA, DLK1, SOAT2,
ACE2, GDF5, PABPC1L2A, OOSP1, BARX1, S100B, S100G, SEMA3G, ESR1, ARHGEF38, CCDC17, LVRN, PIK3R2, RUFY4, GRIN3A, LYL1, ANKRD62, TMEM187, LMOD3, ZMYND12, TMEM139, CLEC4G, MPZL2, ACSM1, KLK14,
KLK11, CD8B, TMEM86A, LCP2, GTF2A1L, FGF17, FUT3, POTEF, PIK3C2G, ABCA13, C5AR1, TBPL2, ZP1, PCDHGA3, LCNL1, PRM1, RGSL1, CEBPE, CDHR5, CSTA, CLRN1, OR9A4, THTPA, PRSS1, GLT1D1,
AKNAD1, AP2A1, PHOSPHO1, STAB1, ENTPD2, RSPH10B, VAX2, FNDC1, FNDC8, RANBP3L, GABRR3, TRIM54, AQP6, SAMD5, ART1, PRSS27, SLC6A4, TM4SF19, LAMB4, NUCKS1, SPDEF, CHTF8, PCDHAC1, NMBR, CD22,
ALOX12B, FKBP1C, PATL2, ABCA4, GSDMA, RIIAD1, HES2, RTP3, NWD1, SLC10A6, ZPBP, TEX26, ERAP2, APOA1, OR13G1, CYP3A43, NT5DC4, CHIT1, CFAP61, RBM24, TMPRSS12, SLC17A8, ZGLP1, XCR1, ST18,
VPS37D, TMEM45B, UTS2B, GSC2, MS4A12, MYLK2, ICAM2, TMPPE, PSTPIP1, ANGPTL7, NME8, EIF2A, ZNF182, PTGR3, SMG1, IPO9, AMOTL1, FBXW8, BBS9, UNK, RPS18, NLE1, RPL36AL, GPNMB, UBE2T,
IRF1, FLT4, OTULINL, LRRC58, PCDHB15, UBQLN1, KCNRG, CHRNA9, H4C16, HSPB2, HSF5, FIBP, FKBP10, NEDD4, POMGNT2, LRP6, CLEC11A, MKLN1, SLC35B1, DRAM1, CRB3, TUBB4B, ZNRD2, TSPAN5, NAA10,
EDIL3, ENG, SGSM1, IFT25, LMBRD1, CSRNP2, EPS8, PRDM5, OLFM1, RPL18, SVBP, RPS17, FGFR1OP2, ZNF195, NEIL1, CSNK2A2, PIP5K1A, GAB2, KGD4, ZNF333, RACK1, PHLDA2, ITM2C, KLK1, ZNF287,
INPP1, CCDC74B, TCP11L2, SSPN, MAN2A2, BMP2, NR1I2, WDR88, TNK1, LAMA4, RIPOR1, LACC1, RASA4B, GON4L, URI1, USP6, CORO1A, TRPC3, RBMS2, ZNF562, ATP6V1E1, HERC5, MVD, ETFDH, LDB1,
H2BC13, SH3BGR, NUDT11, APC, GLRX2, DNAJB1, ASNS, IMPDH2, SH3GLB1, LENG8, AGPAT4, DPYSL4, HRK

Decreased expression (142):
- NGF (nerve growth factor)
- ORAI3 (ORAI calcium release-activated calcium modulator 3)
- NUDT19 (nudix hydrolase 19)
- NKRF (NFKB repressing factor)
- POLR2J2 (RNA polymerase II subunit J2)
- METTL25B (methyltransferase like 25B)
- RUSF1 (RUS family member 1)
- TNFRSF10C (TNF receptor superfamily member 10c)
- CHRNA10 (cholinergic receptor nicotinic alpha 10 subunit)
- TP53INP2 (tumor protein p53 inducible nuclear protein 2)
- RAMP1 (receptor activity modifying protein 1)
- PROM2 (prominin 2)
- RHOV (ras homolog family member V)
- ENPP3 (ectonucleotide pyrophosphatase/phosphodiesterase 3)
- RORC (RAR related orphan receptor C)
- TGM2 (transglutaminase 2)
- LRRC39 (leucine rich repeat containing 39)
- SHISA3 (shisa family member 3)
- SHD (Src homology 2 domain containing transforming protein D)
- WLS (Wnt ligand secretion mediator)
- DUSP8 (dual specificity phosphatase 8)
- FLT3LG (fms related receptor tyrosine kinase 3 ligand)
- EFHB (EF-hand domain family member B)
- DNAI1 (dynein axonemal intermediate chain 1)
- MYT1L (myelin transcription factor 1 like)
- HRH3 (histamine receptor H3)
- SOX8 (SRY-box transcription factor 8)
- THAP10 (THAP domain containing 10)
- SERPINE1 (serpin family E member 1)
- AHNAK2 (AHNAK nucleoprotein 2)
- CFAP73 (cilia and flagella associated protein 73)
- NUTM1 (NUT midline carcinoma family member 1)
- C2CD4C (C2 calcium dependent domain containing 4C)
- HCLS1 (hematopoietic cell-specific Lyn substrate 1)
- PLA2G5 (phospholipase A2 group V)
- MROH7 (maestro heat like repeat family member 7)
- PLAC8 (placenta associated 8)
- INPP4B (inositol polyphosphate-4-phosphatase type II B)
- SMIM10 (small integral membrane protein 10)
- P2RX3 (purinergic receptor P2X 3)
- CERS3 (ceramide synthase 3)
- LRRC43 (leucine rich repeat containing 43)
- HPCA (hippocalcin)
- ILDR1 (immunoglobulin like domain containing receptor 1)
- ICA1L (islet cell autoantigen 1 like)
- RAMAC (RNA guanine-7 methyltransferase activating subunit)
- PSMC5 (proteasome 26S subunit, ATPase 5)
- KIF6 (kinesin family member 6)
- SPAST (spastin)
- RIT2 (Ras like without CAAX 2)
- UQCC6 (ubiquinol-cytochrome c reductase complex assembly factor 6)
- USP30 (ubiquitin specific peptidase 30)
- PSPH (phosphoserine phosphatase)
- PPP6C (protein phosphatase 6 catalytic subunit)
- SPMIP2 (sperm microtubule inner protein 2)
- TRIM21 (tripartite motif containing 21)
- PAQR4 (progestin and adipoQ receptor family member 4)
- SCAND3 (SCAN domain containing 3)
- ABCC6 (ATP binding cassette subfamily C member 6)
- AGAP9 (ArfGAP with GTPase domain, ankyrin repeat and PH domain 9)
- SATB1 (SATB homeobox 1)
- PBX1 (PBX homeobox 1)
- PID1 (phosphotyrosine interaction domain containing 1)
- ARF5 (ARF GTPase 5)
- DIPK2A (divergent protein kinase domain 2A)
- SUOX (sulfite oxidase)
- PLA2G4C (phospholipase A2 group IVC)
- NPIPB2 (nuclear pore complex interacting protein family member B2)
- ZNF408 (zinc finger protein 408)
- SATL1 (spermidine/spermine N1-acetyl transferase like 1)
- RAI1 (retinoic acid induced 1)
- SRXN1 (sulfiredoxin 1)
- COMT (catechol-O-methyltransferase)
- SORBS3 (sorbin and SH3 domain containing 3)
- MTAP (methylthioadenosine phosphorylase)
- CST3 (cystatin C)
- AGPAT1 (1-acylglycerol-3-phosphate O-acyltransferase 1)
- POGK (pogo transposable element derived with KRAB domain)
- ART5 (ADP-ribosyltransferase 5)
- PCSK7 (proprotein convertase subtilisin/kexin type 7)
- CEP104 (centrosomal protein 104)
- PPA1 (inorganic pyrophosphatase 1)
- IGSF8 (immunoglobulin superfamily member 8)
- TRIM34 (tripartite motif containing 34)
- CAPZA2 (capping actin protein of muscle Z-line subunit alpha 2)
- PLAAT1 (phospholipase A and acyltransferase 1)
- KLF16 (KLF transcription factor 16)
- ITPR1 (inositol 1,4,5-trisphosphate receptor type 1)
- EXOC7 (exocyst complex component 7)
- SYDE1 (synapse defective Rho GTPase activating protein 1)
- CHODL (chondrolectin)
- DLG1 (discs large MAGUK scaffold protein 1)
- MFSD6 (major facilitator superfamily domain containing 6)
- IAH1 (isoamyl acetate hydrolyzing esterase 1 (putative))
- NSL1 (NSL1 component of MIS12 kinetochore complex)
- BMERB1 (bMERB domain containing 1)
- ATP5PB (ATP synthase peripheral stalk-membrane subunit b)
- ADORA2A (adenosine A2a receptor)
- WFDC10B (WAP four-disulfide core domain 10B)
- COMMD3 (COMM domain containing 3)
- CDX4 (caudal type homeobox 4)
- GGA1 (golgi associated, gamma adaptin ear containing, ARF binding protein 1)
- DNAL4 (dynein axonemal light chain 4)
- PALD1 (phosphatase domain containing paladin 1)
- PAN2 (poly(A) specific ribonuclease subunit PAN2)
- PCLAF (PCNA clamp associated factor)
- CHRNB1 (cholinergic receptor nicotinic beta 1 subunit)
- SERGEF (secretion regulating guanine nucleotide exchange factor)
- CTC1 (CST telomere replication complex component 1)
- GTF2IRD2B (GTF2I repeat domain containing 2B)
- HTR1A (5-hydroxytryptamine receptor 1A)
- TTC9C (tetratricopeptide repeat domain 9C)
- MYO9A (myosin IXA)
- CISD3 (CDGSH iron sulfur domain 3)
- TMEM43 (transmembrane protein 43)
- NTRK3 (neurotrophic receptor tyrosine kinase 3)
- NFIL3 (nuclear factor, interleukin 3 regulated)
- PDZD8 (PDZ domain containing 8)
- SLC66A1 (solute carrier family 66 member 1)
- PGP (phosphoglycolate phosphatase)
- PHLDB1 (pleckstrin homology like domain family B member 1)
- CNN2 (calponin 2)
- E2F7 (E2F transcription factor 7)
- CDCA2 (cell division cycle associated 2)
- CRADD (CARD and death domain containing adaptor protein)
- PLPP2 (phospholipid phosphatase 2)
- EPSTI1 (epithelial stromal interaction 1)
- RND3 (Rho family GTPase 3)
- GLI1 (GLI family zinc finger 1)
- COL18A1 (collagen type XVIII alpha 1 chain)
- CYB5R1 (cytochrome b5 reductase 1)
- HSPA12B (heat shock protein family A (Hsp70) member 12B)
- WDR33 (WD repeat domain 33)
- KCNH7 (potassium voltage-gated channel subfamily H member 7)
- NOS1AP (nitric oxide synthase 1 adaptor protein)
- MRPL3 (mitochondrial ribosomal protein L3)
- OTUD6B (OTU deubiquitinase 6B)
- GCA (grancalcin)
- C1GALT1C1 (C1GALT1 specific chaperone 1)
- UNC79 (unc-79 subunit of NALCN channel complex)
- RASGEF1B (RasGEF domain family member 1B)
- SDCBP (syndecan binding protein)

Set: EMC6
ER membrane protein complex subunit 6.  (NCBI Entrez Gene Database, 83460)
